# Trimetrexate_NCI-H2030

Organism: Homo sapiens
Source: Harmonizome dataset Tahoe Therapeutics Tahoe 100M Perturbation Atlas
Set type: drug perturbation
Association: gene-drug perturbation associations by differential expression of gene following drug perturbation
Measurement: gene expression by RNA-seq

Trimetrexate perturbation in NCI-H2030 cell line (Tahoe Therapeutics)

Increased expression (100):
MT2A, PDE4D, SAMD4A, ZSWIM6, SMOC1, NFAT5, PM20D1, ZFAND3, LPP, GBE1, NEDD4L, RPS12, WWOX, WAC, ARIH1, HIVEP2, ATXN1, BRD2, UBASH3B, HERC4, PRRC2C, TBC1D8, SIPA1L1, PDLIM5, AKAP13,
AGAP1, RPS17, BMP6, DOCK4, PUM1, DOCK5, TOP1, IMMP2L, VMP1, MT1X, VPS13B, CCNL1, ITGA2, FMNL2, FAM107B, ARID1B, PRELID2, BNIP3L, PLOD2, ARHGAP26, TIMP1, PITPNC1, FNDC3B, MAPK8, JMJD1C,
NEGR1, ROBO2, ALCAM, COPA, PPFIBP1, RCOR1, ANKRD12, GLS2, CNOT1, PSMD14, CUL3, MRTFA, RPS21, ATP2B1, ZNRF1, NLK, UAP1, SFPQ, TMSB10, GPHN, PICALM, RRM2, APLP2, RANBP9, FTO,
SIK3, HNRNPC, MLLT10, UGCG, NUP98, UBR5, HELZ, TRA2A, HSP90AB1, EIF3A, GPBP1, MKLN1, KMT2C, RPS2, PMEPA1, PCBP2, CTBP2, SPIDR, MSN, PPP6R3, INTS6, MBD5, YLPM1, FOXO3, EPG5

Decreased expression (100):
- GAPDH (glyceraldehyde-3-phosphate dehydrogenase)
- ERO1A (endoplasmic reticulum oxidoreductase 1 alpha)
- VIM (vimentin)
- TXNRD1 (thioredoxin reductase 1)
- ACTG1 (actin gamma 1)
- PABPC1 (poly(A) binding protein cytoplasmic 1)
- GRAMD1B (GRAM domain containing 1B)
- HSP90B1 (heat shock protein 90 beta family member 1)
- IGF2 (insulin like growth factor 2)
- TPM4 (tropomyosin 4)
- LDHA (lactate dehydrogenase A)
- PTMA (prothymosin alpha)
- TFPI2 (tissue factor pathway inhibitor 2)
- IER3 (immediate early response 3)
- AHNAK (AHNAK nucleoprotein)
- ANXA2 (annexin A2)
- CYP1B1 (cytochrome P450 family 1 subfamily B member 1)
- FTL (ferritin light chain)
- HSPA5 (heat shock protein family A (Hsp70) member 5)
- HDAC9 (histone deacetylase 9)
- DYNC1H1 (dynein cytoplasmic 1 heavy chain 1)
- CAVIN1 (caveolae associated protein 1)
- CXCL8 (C-X-C motif chemokine ligand 8)
- FGB (fibrinogen beta chain)
- S100A6 (S100 calcium binding protein A6)
- EIF1 (eukaryotic translation initiation factor 1)
- TPT1 (tumor protein, translationally-controlled 1)
- PYGL (glycogen phosphorylase L)
- OSMR (oncostatin M receptor)
- PKM (pyruvate kinase M1/2)
- RPL19 (ribosomal protein L19)
- IGFBP3 (insulin like growth factor binding protein 3)
- TM4SF1 (transmembrane 4 L six family member 1)
- SERPINE2 (serpin family E member 2)
- ITGB1 (integrin subunit beta 1)
- STC1 (stanniocalcin 1)
- FTH1 (ferritin heavy chain 1)
- S100A10 (S100 calcium binding protein A10)
- KPNB1 (karyopherin subunit beta 1)
- KDM3A (lysine demethylase 3A)
- SCD (stearoyl-CoA desaturase)
- HLA-B (major histocompatibility complex, class I, B)
- ENO1 (enolase 1)
- VDAC1 (voltage dependent anion channel 1)
- EGR1 (early growth response 1)
- MYL12A (myosin light chain 12A)
- LOC102724023 (glutamine amidotransferase class 1 domain containing 3B)
- HSP90AA1 (heat shock protein 90 alpha family class A member 1)
- ARPC2 (actin related protein 2/3 complex subunit 2)
- MTHFD1L (methylenetetrahydrofolate dehydrogenase (NADP+ dependent) 1 like)
- CANX (calnexin)
- RPL35A (ribosomal protein L35a)
- ERBIN (erbb2 interacting protein)
- SEMA3A (semaphorin 3A)
- ACTR2 (actin related protein 2)
- ZMYND8 (zinc finger MYND-type containing 8)
- KHDRBS1 (KH RNA binding domain containing, signal transduction associated 1)
- ZFHX3 (zinc finger homeobox 3)
- GNAS (GNAS complex locus)
- PDIA3 (protein disulfide isomerase family A member 3)
- RHOA (ras homolog family member A)
- DGKD (diacylglycerol kinase delta)
- RPS27A (ribosomal protein S27a)
- MAP3K20 (mitogen-activated protein kinase kinase kinase 20)
- LOC112694756 (uncharaterized LOC112694756)
- CD99 (CD99 molecule (Xg blood group))
- BABAM2 (BRISC and BRCA1 A complex member 2)
- NAMPT (nicotinamide phosphoribosyltransferase)
- BICC1 (BicC family RNA binding protein 1)
- MAP1LC3B (microtubule associated protein 1 light chain 3 beta)
- TMEM123 (transmembrane protein 123)
- CALR (calreticulin)
- JUN (Jun proto-oncogene, AP-1 transcription factor subunit)
- SQSTM1 (sequestosome 1)
- SLC25A37 (solute carrier family 25 member 37)
- PGK1 (phosphoglycerate kinase 1)
- CTSL (cathepsin L)
- MYL12B (myosin light chain 12B)
- APP (amyloid beta precursor protein)
- HLA-E (major histocompatibility complex, class I, E)
- STAT3 (signal transducer and activator of transcription 3)
- NCOA7 (nuclear receptor coactivator 7)
- HMGB1 (high mobility group box 1)
- PTP4A1 (protein tyrosine phosphatase 4A1)
- RAN (RAN, member RAS oncogene family)
- TCIM (transcriptional and immune response regulator)
- CAP1 (cyclase associated actin cytoskeleton regulatory protein 1)
- IGF1R (insulin like growth factor 1 receptor)
- SLC38A1 (solute carrier family 38 member 1)
- LMAN1 (lectin, mannose binding 1)
- HMGA1 (high mobility group AT-hook 1)
- SLC7A11 (solute carrier family 7 member 11)
- IGFBP4 (insulin like growth factor binding protein 4)
- MAP3K2 (mitogen-activated protein kinase kinase kinase 2)
- COXFA4L3 (cytochrome c oxidase associated subunit FA4L3)
- RPL8 (ribosomal protein L8)
- CFDP1 (chromatin remodeling protein CFDP1)
- SEMA4B (semaphorin 4B)
- RAB1A (RAB1A, member RAS oncogene family)
- TMSB4X (thymosin beta 4 X-linked)
